LJP006 SKBR3 24H-MK-2206-10
Homo sapiens, Enrichr library LINCS L1000 Chem Pert

Set type: genes differentially expressed after treatment with a drug or compound
Resource: https://clue.io/

Up-regulated or higher (89):
ABCC3, ACAT2, AKR1B1, ALCAM, AMIGO2, ANXA1, APOC1, BACE2, BASP1, BNIP3L, CADM1, CD200, CD55, CDC42EP3, CDKN1A, CEACAM6, CRYBG1, CSGALNACT1, CTSL, CYTH1, DNAJB2, DPP4, DRAM1, DSG2, DUSP1,
DUSP4, EAPP, EFEMP1, ENC1, EPAS1, ETV5, EZR, FAS, FDFT1, FHL1, FZD5, GDF15, GLRX, GNPTAB, GPR137B, GSAP, HLA-DQA1, HMGCS1, IFI16, IL18, IRS2, ITGB5, JAM3, LGALS3BP, LITAF,
LXN, MAP1LC3B, MAP3K5, MAP7, MCUB, MET, MLPH, MSMB, MSMO1, MXI1, MYO1B, NAV2, NCK2, NR3C1, NR4A2, PLK2, PLS1, PNMA2, PPOX, QPCT, RAP1GAP, RAPGEF2, RHOB, RTN4, SC5D,
SECISBP2L, SH3BGRL, SKAP2, SMPDL3A, SPTBN1, SQLE, SUPV3L1, SYT17, TGIF1, TMC5, TSPAN5, TUBA1A, UGCG, VCAN

Down-regulated or lower (71):
CCNA2 MGP NHERF1 KRT6B ZMIZ1 NES SH3YL1 SCRG1 GABRP SLPI KRT19 KRT17 CRYAB SELENOP OPHN1 EMP1 S100A2 CRIP1 KIF20A GPC3 TMEM45A S100A1 CXCL8 KRT16 UBE2C
CDC20 EHF RAB25 DSG3 PIK3R1 OLFM1 CLTB JPT1 BIRC5 TGFBR3 TACSTD2 PDZK1 ID1 RBP1 TECR IGL NPY1R SPP1 KRT13 PEG3 PITX1 ITM2A MAPT KRT14 SERPINB5
KRT5 TPX2 VTCN1 KRT15 ASPN CYP26B1 PLK1 SCGB2A2 SERPINA5 PBX1 UBE2S CCND2 CRABP1 HSPB7 HOXC6 HBB CALR MELK KRT6A LUM EFS
